Futibatinib_NCI-H2030
Homo sapiens, Harmonizome dataset Tahoe Therapeutics Tahoe 100M Perturbation Atlas

Futibatinib perturbation in NCI-H2030 cell line (Tahoe Therapeutics)

Set type: drug perturbation
Association: gene-drug perturbation associations by differential expression of gene following drug perturbation
Measurement: gene expression by RNA-seq

Increased expression (100):
FTH1, MT1X, HLA-A, LAMA5, RBM25, USP36, BRD4, MEF2D, PHLDA1, LOC102724023, AGRN, NR4A2, KDM6B, LENG8, SF1, MT1F, RUNX1, FBRS, CCL5, MIDEAS, MMP24OS, PPP6R1, ATF4, NFKB2, RANBP10,
CLASRP, PRRC2A, GOLPH3, TERF2IP, PGAM4, INTS1, BSDC1, LGALS3BP, PABPN1, KMT2D, CRLF2, NFKBIA, EEF1G, DOT1L, VEGFA, ARHGDIA, FOSL1, BRD2, STC2, TPRA1, ZBTB7A, SRP54, KMT2B, MNT, TSC22D3,
ULK1, AXL, AKAP17A, ZFP36, TOM1, SH3GL1, ALKBH5, PER1, PAK4, RHOB, EEF2, SRRT, TOMM20, AMPD2, EDC4, TRAF4, CHERP, SBNO2, SUPT5H, PPP1R18, CBX4, PTBP1, SESN2, EIF3B, PELP1,
SREBF1, RCC1, PRCC, DDIT4, PCGF2, BAG6, INTS11, MBD6, BCAR1, MINK1, CRTC2, CEBPB, ZBED6, PIEZO1, ARFGAP1, BICRA, CNOT3, SZRD1, LPCAT1, TMEM259, YBX3, CEP170B, TYK2, GSK3A, ADRM1

Decreased expression (100):
- ROBO2 (roundabout guidance receptor 2)
- GAPDH (glyceraldehyde-3-phosphate dehydrogenase)
- PDE4D (phosphodiesterase 4D)
- VIM (vimentin)
- THSD4 (thrombospondin type 1 domain containing 4)
- GRAMD1B (GRAM domain containing 1B)
- HSP90AA1 (heat shock protein 90 alpha family class A member 1)
- ERO1A (endoplasmic reticulum oxidoreductase 1 alpha)
- DOCK4 (dedicator of cytokinesis 4)
- TFPI2 (tissue factor pathway inhibitor 2)
- ASPH (aspartate beta-hydroxylase)
- TM4SF1 (transmembrane 4 L six family member 1)
- TXNRD1 (thioredoxin reductase 1)
- ACTG1 (actin gamma 1)
- DST (dystonin)
- FTL (ferritin light chain)
- ITGB1 (integrin subunit beta 1)
- PM20D1 (peptidase M20 domain containing 1)
- AKAP12 (A-kinase anchoring protein 12)
- TMSB10 (thymosin beta 10)
- DYNC1H1 (dynein cytoplasmic 1 heavy chain 1)
- LDHA (lactate dehydrogenase A)
- FNDC3B (fibronectin type III domain containing 3B)
- HSPA5 (heat shock protein family A (Hsp70) member 5)
- PLOD2 (procollagen-lysine,2-oxoglutarate 5-dioxygenase 2)
- PITPNC1 (phosphatidylinositol transfer protein cytoplasmic 1)
- HSP90B1 (heat shock protein 90 beta family member 1)
- BICC1 (BicC family RNA binding protein 1)
- MAML3 (mastermind like transcriptional coactivator 3)
- POTEF (POTE ankyrin domain family member F)
- SAMD4A (sterile alpha motif domain containing 4A)
- UTRN (utrophin)
- HSP90AB1 (heat shock protein 90 alpha family class B member 1)
- RPL19 (ribosomal protein L19)
- CXCL8 (C-X-C motif chemokine ligand 8)
- NQO1 (NAD(P)H quinone dehydrogenase 1)
- HNRNPA2B1 (heterogeneous nuclear ribonucleoprotein A2/B1)
- SVIL (supervillin)
- RAD51B (RAD51 paralog B)
- NEGR1 (neuronal growth regulator 1)
- MCL1 (MCL1 apoptosis regulator, BCL2 family member)
- YWHAZ (tyrosine 3-monooxygenase/tryptophan 5-monooxygenase activation protein zeta)
- PTMA (prothymosin alpha)
- EFNA5 (ephrin A5)
- FGB (fibrinogen beta chain)
- MT2A (metallothionein 2A)
- MKLN1 (muskelin 1)
- TPM4 (tropomyosin 4)
- MACF1 (microtubule actin crosslinking factor 1)
- RPS4Y1 (ribosomal protein S4 Y-linked 1)
- RERE (arginine-glutamic acid dipeptide repeats)
- KYNU (kynureninase)
- CMIP (c-Maf inducing protein)
- GLIS3 (GLIS family zinc finger 3)
- LPP (LIM domain containing preferred translocation partner in lipoma)
- EGR1 (early growth response 1)
- S100A6 (S100 calcium binding protein A6)
- ENO1 (enolase 1)
- AHNAK (AHNAK nucleoprotein)
- PTK2 (protein tyrosine kinase 2)
- SPTBN1 (spectrin beta, non-erythrocytic 1)
- APP (amyloid beta precursor protein)
- ASAP1 (ArfGAP with SH3 domain, ankyrin repeat and PH domain 1)
- ZBTB20 (zinc finger and BTB domain containing 20)
- SEMA3C (semaphorin 3C)
- TTC28 (tetratricopeptide repeat domain 28)
- VPS13B (vacuolar protein sorting 13 homolog B)
- SIPA1L1 (signal induced proliferation associated 1 like 1)
- FMNL2 (formin like 2)
- ANXA2 (annexin A2)
- IMMP2L (inner mitochondrial membrane peptidase subunit 2)
- TRIO (trio Rho guanine nucleotide exchange factor)
- ELL2 (elongation factor for RNA polymerase II 2)
- TPT1 (tumor protein, translationally-controlled 1)
- EGFR (epidermal growth factor receptor)
- USP34 (ubiquitin specific peptidase 34)
- PTPRM (protein tyrosine phosphatase receptor type M)
- NRG1 (neuregulin 1)
- CSGALNACT1 (chondroitin sulfate N-acetylgalactosaminyltransferase 1)
- AHR (aryl hydrocarbon receptor)
- SYNE2 (spectrin repeat containing nuclear envelope protein 2)
- IGF2 (insulin like growth factor 2)
- ERRFI1 (ERBB receptor feedback inhibitor 1)
- WWOX (WW domain containing oxidoreductase)
- STC1 (stanniocalcin 1)
- TFPI (tissue factor pathway inhibitor)
- KTN1 (kinectin 1)
- PKM (pyruvate kinase M1/2)
- CALM2 (calmodulin 2)
- TOP2A (DNA topoisomerase II alpha)
- KIF5B (kinesin family member 5B)
- ERBIN (erbb2 interacting protein)
- AP2B1 (adaptor related protein complex 2 subunit beta 1)
- MYOF (myoferlin)
- COXFA4L3 (cytochrome c oxidase associated subunit FA4L3)
- HDAC9 (histone deacetylase 9)
- S100A10 (S100 calcium binding protein A10)
- IQGAP1 (IQ motif containing GTPase activating protein 1)
- MAP3K20 (mitogen-activated protein kinase kinase kinase 20)
- SLC38A2 (solute carrier family 38 member 2)
